Organism: Homo sapiens
Source: Enrichr library L1000 Kinase and GPCR Perturbations
Set type: genes differentially expressed after knockdown, knockout, mutation or overexpression of the named gene
Resource: https://clue.io/

Up-regulated or higher (300):
DHRS7, C22orf46P, C16orf95, APOL5, ZER1, FGF21, AGRP, PRRC1, ZFR, FOXRED2, EPN1, HTR1A, WHR1, LOC100272228, FGF22, LOC647070, ZNF280A, GNB5, LOC80054, DARS1, TXNIP, KCND1, PIK3R3, MYL10, FOXN3-AS2,
RPL23AP53, NGLY1, BTRC, RPL38, OR3A1, CLDN11, MADCAM1, TP53, UNC45A, IRF2BP1, RPL39L, FUBP3, CCZ1, GABARAPL2, ZNF324, DCAKD, RECQL5, SLC30A3, ZNF197, DMWD, GPR31, TCL1B, TCL1A, ZNF419, COPS5,
MAP3K20, PCDHA5, FOXL1, PRPS1L1, DOCK6, AOC2, ZNF696, SLC24A1, ADPRH, ADRA2B, KLF17P1, GAST, BAZ2A, ZNF768, GTF2F1, GPR137, TBX1, ULK4, FXR2, KDELR3, RCE1, SLC5A5, TAS2R3, MEF2D, DCAF4,
C22orf31, LINC00574, EEF1G, ZSWIM1, CYP11B2, ZDHHC14, SLC4A5, SNX1, DNAH3, CACNG2, MOSPD3, DNAH2, RBP3, KCNA6, MNT, LDHC, GID4, CCR8, ZW10, ANGEL1, PRDM4, FUT5, CTNNA1, DENR, HLCS,
GFM1, CCDC86, SLC50A1, IFNA6, RPS29, LSM7, EAPP, TLE6, PRKAR1A, ZNF451, CPN2, DAPK3, TRIM45, SLC19A4P, CTSB, MZF1, SYT12, WBP4, GSN, SQSTM1, ESPN, ANKRA2, LOC79999, AGFG2, MTHFSD,
PPP1R3D, MZB1, UPF2, CFAP410, FBXL14, DOK1, MYOG, MYBBP1A, ARNT, MSN, MUC6, ART1, SPG21, PRKACG, DOCK3, AGAP2, ADCYAP1R1, CUL7, TSR1, ZNF205, ARFGEF2, EXTL3, ZXDB, TASL, OR7C1,
RAB3IL1, ERCC1, KCTD17, TRIM66, HCG26, STRN, ANGPTL8, MLF2, CYP2A6, TMEM209, SEMA4F, PRR14, SEC31B, KRT12, PAIP2B, MMP11, RGS14, GFPT1, SLC66A3, MSH3, STX8, H2AC13, OR1G1, GGTLC2, NFKBIL1,
ARHGEF4, ZCWPW1, PKDREJ, RPL23AP7, AAGAB, MFAP3L, PHF7, KDM6B, TRIM29, FAM106A, IDUA, PTCH2, CDK4, THPO, NPDC1, APBB3, CEND1, MFSD11, PACC1, ODAD2, ADAM30, CD101, POFUT2, GUCA1B, IFNA21,
IBA57, LDB1, SSTR3, PSD, ADAMTSL4, KCNJ5, UBXN1, PNLIP, HRH2, ENTREP2, VEZT, C8A, KIR2DS4, POLG, USP29, SNRNP70, PMS2P3, H2AC14, HOXC13, TP53TG5, MYT1L, ABI2, KLHL27, LOC729164, APC2,
PRM1, NCDN, TAF6L, S1PR2, TECPR2, IRX4, MAPK4, ROM1, DAPP1, STXBP5L, NTNG1, GPR37L1, NGRN, HGC6.3, IGKV1D-8, SPARCL1, PPFIA2, RPLP2, SLC35E1, ABCG5, SH2B1, HOOK2, NBR1, GABRR2, PRMT2IP,
TMEM94, POM121L2, ZNF446, NECAB2, FOXO4, H2AC17, KSR1, FSTL4, KDM5A, CTIF, SULT4A1, CIC, SLC12A3, TXNDC15, EIF3E, SNCG, ADRB1, GABRB2, TEX13B, INTS9, SLC25A22, STAC, LAS1L, DNAJC24, APP,
KRT33B, SLC9A5, TBX6, CCL13, MIPEP, EFCAB6, FCGR2A, TOB2, RPAIN, CCNA1, SLC6A7, KCNA4, VIPR2, ZFYVE9, UFSP2, GPN2, TNFSF4, B3GAT3, BORCS6, AGGF1, HCG9, PALLD, RGS6, PABPC4, ATXN2

Down-regulated or lower (300):
LINC00837, PALB2, SLC25A31, MRPS10, GSTM4, ADCY10, KIF22, FKTN, KIAA0408, H4C6, ZNF43, ZC3HAV1, ATF2, HROB, ZNF442, CERT1, YJU2, CDX2, ABCC8, KCNE1, CSF2RA, DIAPH2-AS1, DAZL, IRGC, PPEF2,
RANBP10, ZNF675, CCR3, NBL1, CLEC1A, HECA, TRDMT1, PCNA, CTCF, TP53AIP1, GPR4, GFI1B, NSD1, UMPS, RPE65, POU6F2, MTMR7, MAPK8IP1, KRTAP9-9, GSC2, STX2, C11orf58, KRTAP1-3, RALB, ATOH1,
MYH15, HOXD12, SLC4A10, OTULINL, TRPC6, LOC100131298, RITA1, NUDT6, BPNT1, ACTR1B, FXN, HADHA, LOC100507164, CBLN1, ZNF671, CBX2, MYO7B, CYP21A2, COL19A1, HCRTR1, BAIAP2L2, UBE2O, CAV3, CDK2, CRADD,
OR2J2, RNF32, MIR622, PCDHGA11, TLL1, SRD5A1, TRPC5, RIN3, TTYH1, MCF2L2, SLC19A3, STYK1, OR3A2, IVD, CYB561, CYREN, CD160, MCM6, ZNF780B, MCF2, CNOT1, RBMY2FP, TNP2, SPICE1, PSMB1,
AGBL3, ANKRD49, BTN1A1, MAGEC3, STAG3L4, ZNF257, RFPL1, FSHR, BPY2, RAB9BP1, NIN, CYCS, DR1, NUP210, ABCC6, LINS1, GPR85, TOP3B, UBXN4, EDDM3A, RARS2, FOXN2, MCM10, URB2, CLEC2D,
GRIK3, POLE, CCAR2, RPA2, POLR3F, DHTKD1, ACSL6, APOOL, SKP2, FCGR1A, AK2, CRYBA1, FUT9, MBD2, SMG7-AS1, ZPR1P1, DNM1L, ZNF484, WNT11, SKIL, HLA-DQB1, ITGB1, CHRNB4, OR1A1, PRKN,
OR7E87P, PAPOLG, ACTL6B, LIMK1, UNC93A, HEG1, ZNF214, OPRM1, FAABTP, SMYD2, MCF2L, GNPAT, CDH20, ANXA2P1, MNAT1, CRKL, ADGRV1, TTLL4, TUBB7P, PFDN1, ANK1, PURG, KRT83, PCBP1, RBM12B-AS1,
TRIM14, PSMD1, TUBA8, EIF4EBP1, STAG1, ZNF41, TEX41, NUP160, GPR171, TOP6BL, HIF1A, GNE, LOC100505650, FNBP4, MSX2, DIAPH3, TUG1, CNGA3, MYO19, GP5, S100A5, FOXH1, ST8SIA2, KCNB2, PDHX,
GRIN2D, PDE12, PYGO1, CHRNB3, RNF123, TOM1, CMA1, SUMO3, GPR135, STK25, CFAP68, IFNA5, PROSER1, CYP3A43, SNTB2, ZNF16, PLLP, CNBP, TOP3A, SZRD1, PTH, GTF3C5, CYSLTR1, TACR3, GCM2,
PADI4, POPDC2, HOXB8, TRIM3, PRKCI, DALRD3, STUB1, RBM15B, KRTAP2-4, ITGA8, GNRH1, CLCA3P, INVS, PPP2R5A, ARSB, LRAT, ZIC3, TRPC7, ASTE1, RAD54L2, ZNF33B, SOX14, PBOV1, HEXA-AS1, LOC51145,
TTC22, PAPOLB, CASP6, RPS6KA1, KCNV2, PCDHA2, MARCO, ABCD1, DOLPP1, CLSPN, PTDSS1, PPP2R5E, TIMM10B, ATP2B3, BCAM, TMEM144, RBM15, EPB41, GRIP1, CAPN10, LRRTM4, OAS1, SPRYD7, ALOX12, NEUROG2,
HTR1D, COG2, KLHL20, MAPK1IP1L, CD28, CTPS2, RRH, BMP15, DCAF17, HSPA14, NLGN1, B3GALT1, ATP8B3, DNAJA1, TEX13A, UCP3, SFI1, ITGAE, CORO2A, FKBP15, C9orf78, NEMP1, TIGD6, EPB41L4A-DT, SLC26A6

Set: MAPK12 knockdown 96h A375
